Set: CRCGN012_HEPG2_24H:N02
Species: Homo sapiens
Database: Harmonizome dataset Carcinogenome Chemical Perturbation Carcinogenicity Signatures
Description: 1,2-dibromoethane 19.6 um perturbation at 24 h in HEPG2 (Carcinogenome)
Set type: small molecule perturbation
Association: gene-small molecule perturbation associations by differential expression of gene following small molecule perturbation
Measurement: gene expression by L1000 assay

Increased expression (36):
MYLK, MLLT11, PPARG, E2F2, CBR3, BACE2, INPP4B, ANO1, EPHA3, KLHL21, IKZF1, HOXA10, HERC6, KCNK1, STXBP2, PHKA1, PEX11A, SNAP25, CSF2, TIAM1, IKBKE, ABHD6, GATA3, DNMT3A, SEMG2,
TRMT9B, SMARCD2, PYGB, DNASE2B, MAP4K3, KCNJ14, ACKR2, CXCL2, JADE2, CCL7, SEMG1

Decreased expression (17):
- ADI1 (acireductone dioxygenase 1)
- GTPBP8 (GTP binding protein 8)
- CCNB2 (cyclin B2)
- FBXL12 (F-box and leucine rich repeat protein 12)
- GNAS (GNAS complex locus)
- OXA1L (OXA1L mitochondrial inner membrane insertase)
- LSM5 (LSM5 homolog, U6 small nuclear RNA and mRNA degradation associated)
- FIS1 (fission, mitochondrial 1)
- SNX11 (sorting nexin 11)
- SCAND1 (SCAN domain containing 1)
- TCTN1 (tectonic family member 1)
- FBXO7 (F-box protein 7)
- TM9SF3 (transmembrane 9 superfamily member 3)
- RAI14 (retinoic acid induced 14)
- CHPF (chondroitin polymerizing factor)
- RELB (RELB proto-oncogene, NF-kB subunit)
- MRPS2 (mitochondrial ribosomal protein S2)
